# Gene inhibition affects response to chemical in K-562, rigosertib 300.0 nM

Organism: Homo sapiens
Source: BioGRID ORCS
Library: CRISPRi Targeted Library (Weissman, 2017) (CRISPRi, inhibition, dCas9-KRAB)
Format: Pool, positive and negative selection
Genes scored: 1028
Analysis: Log2 Fold Change (L2FC)
Hit criterion: Score.1 (Rho (Log2e Treated vs. Untreated)) > 0.15 OR Score.1 (Rho (Log2e Treated vs. Untreated)) < -0.15
Study: Jost M (2017), PMID 28985505

inhibition of hit genes results in decreased sensitivity to rigosertib (positive rho score) or increased sensitivity to rigosertib (negative rho score)

Hits (335):
CAD, VPS29, RAD9B, MTHFD1, SEH1L, CYB5B, HSD17B12, MED23, PSMD4, HSD17B10, VARS2, EMC2, MED19, MRPS9, SLC7A1, VPS35, MED14, NRBP1, MED24, MRPL17, TRRAP, CASP8AP2, MRPS35, GAB2, MAX,
MRPL33, STAT5B, UMPS, MAPKAP1, WAPL, CHAF1B, MED16, MED11, MRPS12, CDK6, MRPS5, MRPS23, MRPS11, MRPL18, CCNC, MRPL22, IMPDH2, MRPS21, PNISR, SOS1, MRPS33, MRPL10, PPP2R1A, MRPL42, RANBP3,
PNPT1, MED7, TARS2, COX11, MTPAP, MRPL36, SSBP1, MED17, CARS2, NUP58, TRMT10C, REXO2, UQCRB, TTI2, MRPS17, MRPL34, PEX5, MRPL43, MRPL3, DMAC1, MRPL32, EIF4G2, MRPL19, MRPL55, ATP5F1B,
MED9, RBM12, GTF2H1, MRPL27, DAP3, TTI1, HACD2, ERAL1, MRPL46, MRPL57, MRPS27, MAPK14, MRPL39, MRPS28, PARS2, MRPS14, DHODH, MRPS18A, MRPL13, MRPS10, MED12, NDUFA8, METTL17, MAP2K3, MRPL58,
PPP2CA, PEX13, NDUFA9, RNGTT, OPA1, PPP2R2A, TCERG1, HPS5, MED8, MED10, MRPL37, ERCC3, OXA1L, MTERF3, RPTOR, LAMTOR5, TAFAZZIN, MYB, RARS2, TMX2, SLC25A10, GTF2B, SP1, PGK1, NDUFB4,
MNAT1, C12orf60, MED28, SCO1, VPS4A, NDUFB2, GATB, UBA1, MED21, MARS2, TAF2, ORC5, LARS2, MRPS16, LSM12, ARID2, ADPRM, VPS16, MRGBP, GET3, MRPL9, DNASE1L1, TIMM9, DMAP1, MAU2,
XPO1, MRPS25, MICOS10-NBL1, MICOS10, RAD51, MED22, GTF2H5, MED31, INPPL1, MRPL24, POLG2, ATP5PB, GTF2H4, AARS2, HCCS, SUPV3L1, LAMTOR3, MTMR9, GRSF1, MED29, LAMTOR4, AFG3L2, NDUFS1, NDUFB8, PSMD7,
EIF3H, KLF1, EXOSC4, MRPL14, NSMCE3, PTCD1, MRPL30, GTF2A2, NDUFB10, FBXO28, CHD4, MED1, MRPS18B, NDUFS8, GTF2E1, RICTOR, ATP5MF, COX16, TRMT5, C17orf100, MRPS24, PSMD12, CPSF6, SAE1, SFXN1,
EXOSC9, POLR3B, TAMM41, ZNF518A, PITRM1, TIMELESS, TAF13, COX6C, ISCA2, SUPT6H, CCNF, PDSS2, INTS3, ATP5MF-PTCD1, GINS4, METAP2, EXOC2, NDUFA6, ECSIT, COX7C, ATP1A1, RBBP8, DDOST, TPR, VMP1,
HYPK, PPP1R8, NARS2, NDUFS5, ACACA, RNF146, MTHFD2, STXBP4, RNF20, WDR3, SLC38A2, DNAJA3, ATRX, BCR, NOP10, CLNS1A, WNK1, ALAD, TMEM126B, WARS2, PSMA7, EMSY, DHX29, COA3, GFI1B,
GTF2A1, POLR3A, IWS1, NUP54, MCM4, SLC1A5, CDS2, ELP4, EIF3D, BTF3, TSFM, CTCF, FARSA, PGAM1, MTBP, TIMMDC1, RPS5, THAP11, PRPF39, EIF2B2, PTBP1, HUS1, WDR77, POLR1G, TIMM50,
TIMM23B, TIMM23, FNIP1, TOMM22, NUDT21, EXOSC2, COX17, EXOSC6, ORC1, VPS39, COX5A, ABCB7, OGFOD1, PPP1R10, TAF1, SLC7A5, ATXN10, SHOC2, CBX3, ZIC2, PRMT5, PSMA2, ZNHIT6, CNIH4, NDUFV2,
NDUFB1, WDR7, MCM3, CNOT1, NONO, GPATCH8, ITFG2, PTPN2, KIF4A, TUBGCP3, CCNB1, MYBL2, SERBP1, STAT5A, TRIP13, NUDCD2, SKA1, SESN2, ENY2, IGF2BP1, BCL2L1, SPI1, NAA30, UBE2D3, CDKN1C,
VBP1, SETD5, TACC3, GTSE1, DLGAP5, GPS2, SGO1, TUBB, PTPN1, KICS2

Cells: K-562 (Chronic Myeloid Leukemia Cell Line)
Setup: Drug Exposure, 13 Days, rigosertib 300.0 nM
Phenotype: response to chemicals
